# Doxazosin

Organism: Homo sapiens
Source: Enrichr library LINCS L1000 Chem Pert Consensus Sigs
Set type: genes differentially expressed after treatment with a drug or compound
Resource: https://maayanlab.cloud/sigcom-lincs/#/Download

Up-regulated or higher (246):
ACSL3, ADI1, AHCY, AK4, AKR7A2, ALDH1A2, AMACR, ANP32A, ANXA3, ANXA6, AQP9, ARG1, ARHGAP25, ARHGEF6, ATP5MC2, ATP8A1, BANK1, BASP1, BCL11A, BCL2A1, BPHL, BST1, BTK, CAPG, CAPN3,
CAPZB, CASC3, CCDC85B, CCNA2, CD19, CD1D, CD2, CD200, CD48, CD52, CD69, CD9, CDC20, CDC42EP3, CDK14, CEP55, CHI3L1, CHI3L2, CIAO3, CLIC4, CNN3, COL4A3, COPS7A, COTL1, CRYBG1,
CRYL1, CSF2RB, CTSH, CXCL10, CXCL11, DAZAP2, DCAF10, DDHD2, DDX50, DDX60, DNAJA1, DNAJC9, EFHD1, EGLN1, EIF2S3, ELOVL5, ENO2, EPHB2, ERAP2, FABP1, FBXL12, FBXO11, FCGR2C, FCN1, FGR,
FZD1, GANAB, GBP1, GIMAP4, GLUD1, GLUD2, GLUL, GPX1, GSAP, GSTO1, HACD1, HDGFL3, HERC5, HIPK3, HMGB1, HMGB2, HMMR, HNMT, HSP90AA1, HSPA8, HSPD1, HSPE1, ID3, IDH2, IDI1,
IFI16, IFI44, IFI44L, IFIT1, IFIT2, IFIT3, IFIT5, IGFBP2, IGFBP5, IKZF1, IL13RA2, IL1RN, IL6ST, IMPDH2, ITGA6, ITGB3, KDM3A, KLF2, KLK11, KLK6, LAMP3, LEF1, LGR5, LILRA2, LMO4,
LRBA, LRIF1, LTF, LYST, MAL, MAPK1, MBNL3, ME2, MEF2C, MELK, MMP12, MORC3, MPHOSPH8, MRPL57, MRPS16, MX1, MYB, MYCL, NBL1, NME1, NNT, NOD2, NPC2, NPY, NRGN,
NRP2, NT5E, NUSAP1, OAS1, OAS2, ODAM, P4HA1, PAICS, PAX5, PCDH9, PCK1, PCP4, PDIA3, PENK, PFKP, PFN2, PGAM1, PGM1, PHF11, PIR, PKIA, PKM, PLAT, PLBD1, PLOD2,
POU2AF1, PPBP, PPID, PPP1R13B, PRAME, PRC1, PRDX1, PRKCA, PRKCB, PRMT1, PRSS21, PRTN3, PSMD3, PSRC1, PTTG1, PTX3, QRSL1, RAD23B, RARRES1, RASGRP1, REEP5, RGCC, RGS4, RNF167, RORA,
RPS4Y1, RSAD2, RTP4, S100A12, S100A9, SCD, SELENOT, SERP1, SLC16A1, SLC2A5, SLC47A1, SLC5A6, SMAD6, SMC1A, SORBS2, SORD, SPTBN1, SRC, ST6GAL1, ST6GALNAC2, STAP1, STEAP1, SUCLG2, SULT1E1, SVIL,
TAL1, TANK, TCF12, TCL1A, TLK2, TLR4, TM7SF2, TNFAIP8, TOPORS, TRAPPC3, TREM1, TRIB2, TSPAN8, UBXN7, USP18, VRK1, WT1, XAF1, YME1L1, ZKSCAN1, ZNF430

Down-regulated or lower (248):
ABHD6, ACADVL, ADAMTS1, ADRA2A, AHR, ANKRD10, ANOS1, AQP3, AREG, ARHGAP29, ARHGEF40, ARNT2, ASPN, ASS1, ATP2A3, AXL, BICC1, C3, CA2, CA4, CAMSAP2, CARMIL1, CCN1, CCNB1, CD55,
CDKN1A, CEACAM5, CEACAM7, CFD, CFH, CGA, CHAC1, CHGB, CILP, CITED2, CLDN10, CLU, COBL, COL14A1, COL15A1, COL3A1, CPA3, CPB1, CRISPLD2, CST1, CST4, CSTA, CTSA, CXCL12, CXCL14,
CXCL2, CXCL5, CYP26B1, DCLK1, DCN, DEGS1, DENND1B, DHDDS, DNAJA3, DNAJC12, DNMT3B, DOCK9, E2F2, EEF1A2, EFHC1, EGLN3, EIF5A, EPCAM, EPHA3, EXT1, F2RL1, FBXW12, FCGBP, FGFR1, FKBP4,
FNBP1L, FRZB, FST, FUT1, GADD45B, GAL, GCH1, GCNT3, GLT8D2, GNA15, GOLGA8H, GREM1, GRIA2, GULP1, HABP2, HEY1, HLA-DQB2, HMGCS1, HOXC6, HSD17B2, HSPB8, HYOU1, IER5, IFITM1, IGFBP4,
IL32, IL6, INHBA, INHBB, INSR, ITIH5, ITM2A, JAG1, KCNJ16, KRT18, KRT19, KRT23, KRT8, LAMA2, LEPROTL1, LGMN, LGR4, LHFPL6, LMCD1, LRRC17, LSM5, LUM, LXN, LYZ, MAP7,
MCF2L, MEST, MFAP2, MGLL, MICAL2, MLPH, MMP19, MMP2, MRPS2, MS4A12, MT1E, MT1F, MT1G, MT1H, MT1HL1, MT1M, MT1X, MT2A, MTCL1, MYOF, NBEA, NCALD, NDNF, NELL2, NID2,
NLGN4X, NNMT, NOTCH2, NOTCH2NLA, NOVA1, NUAK1, NVL, NXN, OPHN1, OPN3, P3H2, PAEP, PAPSS2, PAX6, PCOLCE, PCSK1, PDGFRL, PEG10, PERP, PFDN4, PHC1, PIP, PIP4K2C, PLEKHM1, PLIN2,
PLK2, PLPP2, PLS3, PLXNB2, PLXNC1, PLXND1, PON2, PPL, PRKAR2B, PVALB, PXDC1, QSOX1, RAB11FIP1, RAP1GAP2, RGS5, RND3, RNF115, RRAS2, RTN2, RUNX3, S100A11, SAMD4A, SCD5, SCGB1D2, SCGB2A1,
SCGB2A2, SCGN, SDC1, SDC4, SEC14L1, SEMA5A, SEMA6A, SEZ6L2, SFN, SGCE, SGK1, SLC20A1, SLC30A1, SLC34A2, SLC38A2, SLC39A8, SLC7A5, SPON1, SPON2, SSBP2, STC1, STX6, SUSD4, SVEP1, SYBU,
TACSTD2, TCIM, TFAP2C, TFPI2, TFRC, THBD, THBS2, TIMP1, TIPARP, TM4SF4, TMEM176B, TSPAN1, TSPAN13, TSPAN4, TUFT1, TXNDC9, VNN1, WDTC1, WFS1, WWC1, XYLT1, YTHDF1, ZBTB20
